Organism: Homo sapiens
Source: CM4AI KOLF21J CRISPRi Gene Perturbation Atlas, Harmonizome

Up-regulated genes (225):
ABCA10 ABCC9 ABCG5 ACADS ACVR2A AKR1C2 ALG13 ANGPTL3 APOBR ASB10 ASIC4 ATP11A B3GNT6 BDKRB1 BIRC3 BSX C15orf61 C20orf144 C6orf58 CA7 CACNA2D4 CALHM3 CARD16 CCDC152 CCDC166
CCNA1 CD151 CDKN3 CFAP54 CFB CGB1 CHCT1 CHRFAM7A CHRM4 CHRNA1 CLDN5 CNTN6 COLEC10 COPRS CPSF4L CTNNB1 CTRC CTSS CXCL2 CXorf58 DCAF8L2 DIO1 DNAJC5B DUSP8 EFCAB12
EFCAB3 EFNB2 EMC6 EMCN ENTPD3 EPHB3 EPHX4 EPOP ERAS ERLIN1 ESPNL EXOC3L4 F2 FAM135B FAM228A FCER1G FKBP6 FOXN4 FSCN2 FSHR GABRA4 GAL3ST2 GBA3 GEMIN4 GFI1B
GLIPR1L2 GNAT3 GPHRA GPR33 H4C11 HEATR9 HLA-DMB HLF HRG HSPB6 HTR4 IBSP IL16 IL17REL IL19 IL40 IP6K3 ITPKA IZUMO1 KANSL1 KLF6 KRT19 LCN9 LHB LOC102724877
LPAR5 LRG1 LRIT3 LRRC45 LRTM3 LST1 LY96 LYSMD3 LYVE1 MACROD2 MAGEC3 MAGED4 MAIP1 MAPKAPK2 MAT2B MEOX1 MMP12 MRLN MTARC1 MVB12A MYF6 MYH13 MYOZ2 MYZAP NACA2
NDST4 NKAIN4 NOBOX NPPC NT5C1B NT5DC4 NTRK2 NUTM2A NXNL1 NYAP2 ODF4 OIT3 OR2A1 OR2J2 OR6J1 OSGIN1 PATE2 PCYOX1L PHLPP2 PLET1 POU4F1 PROP1 PRR15L PRSS21 PSG8
PSG9 PYGM RASGRP3 RAX2 RDH12 RFX6 RGS13 RIT1 ROM1 ROS1 SAMD10 SAMD11 SBSN SERPINA12 SERPINB3 SERPINB8 SERPINI2 SH3GL3 SH3TC2 SHMT1 SLC10A5 SLC15A5 SLC22A13 SLC22A25 SLC25A31
SLC35D2 SLC36A2 SLC37A2 SLC39A2 SLC39A5 SLC6A3 SLX1A SMCO1 SMIM31 SMIM40 SMTNL1 SPDYC SPDYE3 SST STRBP SULT1C4 SYT5 TAL2 TAS2R5 TBC1D26 TBX18 TCF23 TEX53 TFDP1 TGM2
THBD THRA TMEM156 TMEM43 TMEM87A TNFRSF1B TNR TRAPPC11 TREH TRIM55 TRPM2 TSPAN31 TTC22 TUBB8B TYRP1 USP17L7 WDR45B WNT10A WNT16 WNT3A YAF2 ZC3H7A ZNF132 ZNF212 ZNF724

Silenced gene: GLOD4
